# Genes Down-Regulated In Influence Of Hsp90 Inhibitor On Expression In R6/2 HD Mice GSE29681

Organism: Mus musculus
Source: Enrichr library HDSigDB Mouse 2021
Set type: gene signatures collected for Huntington's disease research
Resource: https://www.hdinhd.org/

Genes (160):
Zbtb16, Per1, Sorbs2, Ptchd1, Sfxn1, Timp4, Ccnd3, Rhbdl3, C1qtnf4, Tsc22d3, Purg, Hcfc2, Shc2, Lsm10, Dnmt3a, Ripor1, Irf2bp2, Smox, Kcns2, Gpr26, Txndc17, Hsd17b10, Safb, Kalrn, Tamalin,
Msl1, Galnt7, Banp, Igsf3, Phf10, Klf9, Klhl6, Rprml, Kirrel3, Rcor3, Smad3, Cttnbp2, Spry2, Cdh10, Mrpl24, Trps1, Sgms1, Usp2, Ppp1r3g, Pnisr, Bag5, Zswim6, Zswim3, Klf7, Kdm7a,
Rapgef3, Fgf9, Nin, Bcor, Mast4, Nav2, Sdc4, Ark2c, Gpr12, Thap2, Inka2, Lrp1b, Rin2, Pbx1, Set, Mllt3, Nostrin, Acsl3, Mchr1, Ankrd33b, Ccdc163, Neurl1b, Pptc7, Mfsd2a, Cpsf7,
Sox17, Myorg, Nfkbia, Pnpla6, Rere, Adam1a, Dclk1, Tgm2, Arpp21, Klhl21, Lrrc4, Ankrd10, Wsb2, Fbxw7, Cntn2, Fastkd5, Lmln, Bicral, Mir425, Malat1, Lrrtm3, Kcna1, Dnase1l2, Gimap6, Aopep,
Bcl11a, Cep68, Srgap2, Ssbp3, Xbp1, Dgkz, Xdh, Frat2, Rbm3, Camk1d, Hspa5, Fus, Rgs2, Clmn, Klf4, Lrtm2, Polg, Drd1, Dgkd, Sfpq, Tardbp, Rap2b, Ccdc28b, Lcorl, Spire1,
Bfar, Mertk, Kcnd3, Tnik, Ccdc141, Mtss1, Nedd4l, Rc3h2, Prmt9, Psmd13, Manf, Rbm24, Plk2, Gjc1, Alkbh7, Luc7l2, Bbs12, Enah, Prdx6, Tm9sf3, Slco5a1, Nsf, Cpeb2, Kcnv1, Zbtb2,
Klf2, Camkk2, Hivep3, Notch1, Ptchd4, Hif3a, Ccdc6, Atp10a, Myh10, Hmgn3

Study: GSE29681
